EFNA1
Homo sapiens, CM4AI KOLF21J CRISPRi Gene Perturbation Atlas, Harmonizome

Up-regulated genes (219):
JHY, DAW1, RGPD4, FNDC8, CAV3, ERAP2, COQ7, KLK5, TPPP, DHRS9, PRTG, NOD2, CHIT1, FNDC5, SLC46A3, GSPT1, NUTM2A, BMP1, CLEC4D, CKM, MSX1, ARHGEF6, PRM1, CDH22, ROPN1B,
STXBP5L, XPNPEP2, CALHM5, MYZAP, ALOXE3, CPB1, OASL, CFAP100, ZNF491, PCDHGA4, HLA-DOB, BRCA1, SLC2A7, RCSD1, DSC1, CD177, SLC7A4, RCHY1, PRPF3, MORC1, GHRL, SLC6A4, CDCA2, ZNF420, SLC8B1,
IFNA5, ZACN, MAGEA2, PRCD, CDCA3, POU2F1, HMGCS2, TMIGD2, OVOL1, STPG3, LAIR1, PCDHGA11, SLC9A2, FOXR1, HNRNPA1L2, TMC8, GPR26, CD6, GUCY2F, BMX, PODNL1, HLA-DPA1, PROX1, CRYBA1, C2CD4A,
TRPV6, EBF4, COL19A1, SMURF2, CERKL, CPA4, LIG1, RTL5, ASIC4, ERFE, PVALB, DDX4, ST7L, AOC3, THRB, GMFG, GJB1, PABIR2, LIX1, ZFP3, OR4D1, TEX36, TXNDC2, GSTA1, PAX6,
C6orf118, PCDHGA9, SLCO1B1, BTBD19, MXD1, IFIT5, CCNA1, ATP2B3, NEMF, ALAS2, HPX, C11orf96, GPR150, DDC, WDR11, ZNF516, PPP1R3A, TMEM121, CPD, CALM3, GABRD, SARS1, SLC16A6, COMMD1, CALML4,
HHEX, URAD, CATSPERZ, GPR149, GLRX5, GPR22, PCDHGA12, TLCD2, TRPV5, FAM133B, MUC6, TAS1R1, SLC22A25, CATSPERD, F13B, TRIM55, NSG2, TPBGL, JOSD2, PCDHB1, DPEP1, NMUR1, TEKTL1, ZNF563, OCSTAMP,
COPZ2, RHOXF2, RASGRP3, UMPS, BHLHE41, DCT, P2RX7, LONRF2, KLK7, LCT, SERINC4, AMER3, MROH6, POU4F1, CTXND2, SIPA1, PLCH2, TNMD, CHRNA10, KCNN2, ANGPTL3, TMEM45B, MB, RNF212, RIIAD1,
TMEM275, SULT1A2, SLC28A1, GPX4, ASCL2, ROPN1L, KLK6, FNDC11, CHRFAM7A, KISS1R, XRCC5, TNS4, LRRC8E, PMP2, FOXD4L1, MYL6, PLCZ1, NT5C1B, CXorf58, MYBPC3, SPATC1L, RAP1GDS1, PLEKHA3, PHB2, TRAF3IP3,
TMC2, EQTN, FOSB, BEAN1, CNTN1, OOSP1, KCNJ5, MBD3L1, CTSD, FXYD2, PRSS33, SEPTIN12, MROH8, LRRC38, UMAD1, BOLL, TMEM230, DRC1, SCGN
